Organism: Homo sapiens
Source: Enrichr library LINCS L1000 Chem Pert
Set type: genes differentially expressed after treatment with a drug or compound
Resource: https://clue.io/

Up-regulated or higher (25):
- GSTZ1 (glutathione S-transferase zeta 1)
- RPL31 (ribosomal protein L31)
- SELENOP (selenoprotein P)
- MAP4K4 (mitogen-activated protein kinase kinase kinase kinase 4)
- AMIGO2 (adhesion molecule with Ig like domain 2)
- GRN (granulin precursor)
- DUSP3 (dual specificity phosphatase 3)
- GBP2 (guanylate binding protein 2)
- DDIT4 (DNA damage inducible transcript 4)
- RNASE1 (ribonuclease A family member 1, pancreatic)
- PDK4 (pyruvate dehydrogenase kinase 4)
- PAWR (pro-apoptotic WT1 regulator)
- RAB29 (RAB29, member RAS oncogene family)
- BLNK (B cell linker)
- SCG5 (secretogranin V)
- MECOM (MDS1 and EVI1 complex locus)
- ERBB4 (erb-b2 receptor tyrosine kinase 4)
- CRTAP (cartilage associated protein)
- TNFSF10 (TNF superfamily member 10)
- SAT1 (spermidine/spermine N1-acetyltransferase 1)
- RAP1GAP (RAP1 GTPase activating protein)
- ABCC5 (ATP binding cassette subfamily C member 5)
- KLF10 (KLF transcription factor 10)
- F2RL1 (F2R like trypsin receptor 1)
- CD44 (CD44 molecule (IN blood group))

Down-regulated or lower (40):
MYBL2 CHEK2 DDX3Y KRT23 SERPINA6 MYBL1 STAT1 CHGB PBK CDC25A CDC6 SERPINA1 MAGEA6 CDK1 RGS2 MAGEA3 NEFH SNAP25 JAG1 KRT14 C5 RANBP1 FKBP14 SFN G3BP1
TNC HLA-DQA1 SLPI CCNA2 H4C3 CXCL12 LOXL1 LUM ATF5 EPHA3 COL5A1 C3 AGT KRT19 CEACAM1

Set: LJP005 MCF7 24H-GSK-690693-10
